Organism: Homo sapiens
Source: Harmonizome dataset NIBR DRUG-seq U2OS MoA Box Gene Expression Profiles
Set type: drug perturbation
Association: gene-drug perturbation associations by differential expression of gene following drug perturbation
Measurement: gene expression by RNA-seq

Increased expression (21):
- APRT (adenine phosphoribosyltransferase)
- TIMM8B (translocase of inner mitochondrial membrane 8 homolog B)
- KRT81 (keratin 81)
- CSNK2B (casein kinase 2 beta)
- PKMYT1 (protein kinase, membrane associated tyrosine/threonine 1)
- RPL18A (ribosomal protein L18a)
- HSPB1 (heat shock protein family B (small) member 1)
- CDC20 (cell division cycle 20)
- TUBG1 (tubulin gamma 1)
- UQCR11 (ubiquinol-cytochrome c reductase, complex III subunit XI)
- PPDPF (pancreatic progenitor cell differentiation and proliferation factor)
- PHPT1 (phosphohistidine phosphatase 1)
- GAPDH (glyceraldehyde-3-phosphate dehydrogenase)
- RPS5 (ribosomal protein S5)
- IDH3G (isocitrate dehydrogenase (NAD(+)) 3 non-catalytic subunit gamma)
- RPS18 (ribosomal protein S18)
- GPX1 (glutathione peroxidase 1)
- RHOG (ras homolog family member G)
- FES (FES proto-oncogene, tyrosine kinase)
- COX8A (cytochrome c oxidase subunit 8A)
- APEH (acylaminoacyl-peptide hydrolase)

Decreased expression (15):
- MAGEA8 (MAGE family member A8)
- MAGED1 (MAGE family member D1)
- SNX24 (sorting nexin 24)
- CCDC93 (CCC complex scaffolding subunit CCDC93)
- GNAS (GNAS complex locus)
- ARF6 (ARF GTPase 6)
- CDK4 (cyclin dependent kinase 4)
- JPT1 (Jupiter microtubule associated homolog 1)
- COL12A1 (collagen type XII alpha 1 chain)
- TPR (translocated promoter region, nuclear basket protein)
- HLA-B (major histocompatibility complex, class I, B)
- POLH (DNA polymerase eta)
- HNRNPAB (heterogeneous nuclear ribonucleoprotein A/B)
- FOXD1 (forkhead box D1)
- FN1 (fibronectin 1)

Set: AC-91-ME22_10uM
Dose=10uM, (R)-Aminoglutethimide (Novartis, 86488)
Link: https://pubchem.ncbi.nlm.nih.gov/compound/86488
